# CPC013 NPC 24H-BRD-K07395346-10.0

Organism: Homo sapiens
Source: Enrichr library LINCS L1000 Chem Pert
Set type: genes differentially expressed after treatment with a drug or compound
Resource: https://clue.io/

Up-regulated or higher (42):
- AAK1 (AP2 associated kinase 1)
- AKR1C1 (aldo-keto reductase family 1 member C1)
- AP1S1 (adaptor related protein complex 1 subunit sigma 1)
- APMAP (adipocyte plasma membrane associated protein)
- ARL6IP4 (ARF like GTPase 6 interacting protein 4)
- ASGR2 (asialoglycoprotein receptor 2)
- BABAM2 (BRISC and BRCA1 A complex member 2)
- BBS9 (Bardet-Biedl syndrome 9)
- BHMT2 (betaine--homocysteine S-methyltransferase 2)
- BLMH (bleomycin hydrolase)
- C14orf93 (chromosome 14 open reading frame 93)
- CASKIN2 (CASK interacting protein 2)
- CASP10 (caspase 10)
- CASP6 (caspase 6)
- CCDC7 (coiled-coil domain containing 7)
- CDC14B (cell division cycle 14B)
- CDK2 (cyclin dependent kinase 2)
- CRB1 (crumbs cell polarity complex component 1)
- DNTTIP2 (deoxynucleotidyltransferase terminal interacting protein 2)
- DSC3 (desmocollin 3)
- EIF4B (eukaryotic translation initiation factor 4B)
- ESR1 (estrogen receptor 1)
- G6PC2 (glucose-6-phosphatase catalytic subunit 2)
- GINS2 (GINS complex subunit 2)
- GPATCH1 (G-patch domain containing 1)
- HLA-DRA (major histocompatibility complex, class II, DR alpha)
- HUS1 (HUS1 checkpoint clamp component)
- KCNJ12 (potassium inwardly rectifying channel subfamily J member 12)
- KCNK10 (potassium two pore domain channel subfamily K member 10)
- KIF14 (kinesin family member 14)
- LEPR (leptin receptor)
- LSM5 (LSM5 homolog, U6 small nuclear RNA and mRNA degradation associated)
- NUDT7 (nudix hydrolase 7)
- PFKL (phosphofructokinase, liver type)
- PLEKHH3 (pleckstrin homology, MyTH4 and FERM domain containing H3)
- SLC26A1 (solute carrier family 26 member 1)
- TMEM230 (transmembrane protein 230)
- TMT1A (thiol methyltransferase 1A)
- ZNF783 (zinc finger protein 783)
- ZNF79 (zinc finger protein 79)
- ZNHIT2 (zinc finger HIT-type containing 2)
- ZNHIT6 (zinc finger HIT-type containing 6)

Down-regulated or lower (63):
DYRK1B, C1orf35, EPOR, CCNF, TSEN2, DFFB, PMPCA, ACAT2, CREM, AKAP13, CBX7, RAP2C, DDX31, CDK1, CIRBP, ST3GAL6, CD207, EPS8, FAM149B1, NUP188, ADCY2, DSP, PNLIPRP2, EPB41L1, ACSBG1,
PMP22, APBB2, BCR, GDI2, CPN2, DUSP4, ATPAF2, NR2F6, EHD3, CCHCR1, CORO1A, AIMP2, GUCY1B1, C6orf62, APBA1, MYCBP2, NPBWR2, ADAM28, ITGB3, MRPS16, AVEN, PPIG, URI1, H4C4, RARB,
CREB1, TSPAN6, GLP2R, PIN1, PEX11A, NFE2L2, IVD, HNRNPH2, ARIH1, MAPKAPK5, CD7, NR0B2, BCLAF1
